Set: probenecid-2464
Species: Homo sapiens
Database: Harmonizome dataset CMAP Signatures of Differentially Expressed Genes for Small Molecules
Set type: small molecule perturbation
Association: gene-small molecule associations by differential expression of gene following small molecule perturbation
Measurement: gene expression by microarray

Increased expression (98):
- PLSCR3 (phospholipid scramblase 3)
- EML2 (EMAP like 2)
- PPP1R13B (protein phosphatase 1 regulatory subunit 13B)
- ADAM12 (ADAM metallopeptidase domain 12)
- MAS1 (MAS1 proto-oncogene, G protein-coupled receptor)
- GJA8 (gap junction protein alpha 8)
- SMAD3 (SMAD family member 3)
- HOXA10 (homeobox A10)
- MTCP1 (mature T cell proliferation 1)
- LSM4 (LSM4 homolog, U6 small nuclear RNA and mRNA degradation associated)
- HPX (hemopexin)
- FAM182B (family with sequence similarity 182 member B)
- PIK3R4 (phosphoinositide-3-kinase regulatory subunit 4)
- ZER1 (zyg-11 related cell cycle regulator)
- GPC1 (glypican 1)
- GATA3 (GATA binding protein 3)
- CHI3L2 (chitinase 3 like 2)
- GPR176 (G protein-coupled receptor 176)
- YLPM1 (YLP motif containing 1)
- RPS6KA6 (ribosomal protein S6 kinase A6)
- EFR3B (EFR3 homolog B)
- PRB1 (proline rich protein BstNI subfamily 1)
- CCSER2 (coiled-coil serine rich protein 2)
- ASIC4 (acid sensing ion channel subunit family member 4)
- RFPL2 (ret finger protein like 2)
- SOCS2 (suppressor of cytokine signaling 2)
- SLIT2 (slit guidance ligand 2)
- PDK4 (pyruvate dehydrogenase kinase 4)
- GRIA3 (glutamate ionotropic receptor AMPA type subunit 3)
- AGAP2 (ArfGAP with GTPase domain, ankyrin repeat and PH domain 2)
- ERBB4 (erb-b2 receptor tyrosine kinase 4)
- LAMP3 (lysosome associated membrane protein 3)
- PODNL1 (podocan like 1)
- H2AC13 (H2A clustered histone 13)
- PAX5 (paired box 5)
- CTDSPL (CTD small phosphatase like)
- IGFBP3 (insulin like growth factor binding protein 3)
- FUT6 (fucosyltransferase 6)
- COL10A1 (collagen type X alpha 1 chain)
- KIF1C (kinesin family member 1C)
- CDKL3 (cyclin dependent kinase like 3)
- ADCK2 (aarF domain containing kinase 2)
- TRAF4 (TNF receptor associated factor 4)
- H2BC8 (H2B clustered histone 8)
- ESM1 (endothelial cell specific molecule 1)
- ITM2A (integral membrane protein 2A)
- LOC257152
- PPIC (peptidylprolyl isomerase C)
- AQP1 (aquaporin 1 (Colton blood group))
- TUT1 (terminal uridylyl transferase 1, U6 snRNA-specific)
- ADAMTS7 (ADAM metallopeptidase with thrombospondin type 1 motif 7)
- SULT2B1 (sulfotransferase family 2B member 1)
- MAGEB4 (MAGE family member B4)
- OXCT2 (3-oxoacid CoA-transferase 2)
- RELN (reelin)
- NUDT7 (nudix hydrolase 7)
- OLAH (oleoyl-ACP hydrolase)
- LEFTY1 (left-right determination factor 1)
- MED16 (mediator complex subunit 16)
- SPDEF (SAM pointed domain containing ETS transcription factor)
- KLK13 (kallikrein related peptidase 13)
- GPRIN2 (G protein regulated inducer of neurite outgrowth 2)
- AKR1C4 (aldo-keto reductase family 1 member C4)
- CREM (cAMP responsive element modulator)
- TLN2 (talin 2)
- SCN10A (sodium voltage-gated channel alpha subunit 10)
- MEAK7 (MTOR associated protein MEAK7)
- MEF2C (myocyte enhancer factor 2C)
- GYPB (glycophorin B (MNS blood group))
- TACC1 (transforming acidic coiled-coil containing protein 1)
- GSPT1 (G1 to S phase transition 1)
- BMP1 (bone morphogenetic protein 1)
- KLHL36 (kelch like family member 36)
- ASAP3 (ArfGAP with SH3 domain, ankyrin repeat and PH domain 3)
- CD1E (CD1e molecule)
- TMT1A (thiol methyltransferase 1A)
- TRBC1 (T cell receptor beta constant 1)
- TAS2R1 (taste 2 receptor member 1)
- SCN5A (sodium voltage-gated channel alpha subunit 5)
- CCDC92 (coiled-coil domain containing 92)
- RANBP1 (RAN binding protein 1)
- MRPL44 (mitochondrial ribosomal protein L44)
- RAB11B (RAB11B, member RAS oncogene family)
- ALDH1A3 (aldehyde dehydrogenase 1 family member A3)
- LOC647070
- LOC390998
- ZNF280A (zinc finger protein 280A)
- DNAI2 (dynein axonemal intermediate chain 2)
- OMG (oligodendrocyte myelin glycoprotein)
- CTSZ (cathepsin Z)
- ZSWIM1 (zinc finger SWIM-type containing 1)
- TEF (TEF transcription factor, PAR bZIP family member)
- TNK1 (tyrosine kinase non receptor 1)
- CA12 (carbonic anhydrase 12)
- PROC (protein C, inactivator of coagulation factors Va and VIIIa)
- KLF3 (KLF transcription factor 3)
- MPDZ (multiple PDZ domain crumbs cell polarity complex component)
- TMPRSS15 (transmembrane serine protease 15)

Decreased expression (97):
EEF2KMT TMEM209 H2AC6 ARL15 WARS2 FLVCR2 ZNF215 NCS1 SCUBE3 PDPR PLCD1 NLK SLC7A2 SNX29P2 KLK5 SLC22A14 SLFN12 ATXN2L DGKG CPAP PLD3 SCRN3 TRIM25 TNFRSF10D THEM6
FOXO4 NCALD DSE CARF CRY2 P2RY6 MLPH RFPL1S ALS2CL PGGT1B TNFSF4 GTF2I PIK3R5 NT5DC3 RPL10L REC8 FOXD1 KCNA3 SALL2 DEPTOR ZDHHC13 KLHL28 PAK1 PGAP4 SIGLEC15
MIR22HG SNIP1 ARMC6 TEDC2 ZNF862 KCTD20 DYNC2H1 ENTPD7 RNASEL CNTN1 BANK1 ARRB1 INCENP RAP1GAP2 HRH2 LNPEP CXCR2 TBC1D19 ABCB4 POM121L2 CD1D UTP20 KMT5A GAA MTRF1
VEGFB F13A1 LY6G6C RIGI ZFAND3 NSUN6 SIL1 FBXO31 HMGB3P1 ADGRE1 SETD1A SCAMP5 RAB11FIP1 RNF126P1 KLRG1 MYBL1 C21orf91 ZNF574 LOC100287590 MICAL3 UNC119 CLCN2
